Organism: Homo sapiens
Source: DSigDB
Evidence: expression signature from Connectivity Map microarrays

Down in HL60 cells (3):
- SCAMP1 (secretory carrier membrane protein 1)
- HSPA4 (heat shock protein family A (Hsp70) member 4)
- NUP160 (nucleoporin 160)

Up in HL60 cells (5):
PHLDA1, IER3, SLC6A8, NR4A3, SPAG4

Down in PC3 cells (23):
- ADAMTS2 (ADAM metallopeptidase with thrombospondin type 1 motif 2)
- AKAP4 (A-kinase anchoring protein 4)
- AKAP5 (A-kinase anchoring protein 5)
- CPM (carboxypeptidase M)
- DMP1 (dentin matrix acidic phosphoprotein 1)
- IL6ST (interleukin 6 cytokine family signal transducer)
- KCNJ13 (potassium inwardly rectifying channel subfamily J member 13)
- LILRB2 (leukocyte immunoglobulin like receptor B2)
- LOC441259
- MUC5B (mucin 5B, oligomeric mucus/gel-forming)
- PMS2P1 (PMS1 homolog 2, mismatch repair system component pseudogene 1)
- PMS2P5 (PMS1 homolog 2, mismatch repair system component pseudogene 5)
- PMS2P6 (PMS1 homolog 2, mismatch repair system component pseudogene 6)
- PPP1R2C (PPP1R2 family member C)
- PPP4R3A (protein phosphatase 4 regulatory subunit 3A)
- RBPMS (RNA binding protein, mRNA processing factor)
- RCC1 (regulator of chromosome condensation 1)
- RNASE2 (ribonuclease A family member 2)
- SSX1 (SSX family member 1)
- UTP14A (UTP14A small subunit processome component)
- ZC3H7B (zinc finger CCCH-type containing 7B)
- ZNF155 (zinc finger protein 155)
- ZNF652 (zinc finger protein 652)

Up in PC3 cells (2):
LAMP5, MMP11

Compound: pivampicillin
